LJP006 MDAMB231 3H-BI-2536-0.12
Homo sapiens, Enrichr library LINCS L1000 Chem Pert

Set type: genes differentially expressed after treatment with a drug or compound
Resource: https://clue.io/

Up-regulated or higher (45):
- HOXC6 (homeobox C6)
- CDC42BPA (CDC42 binding protein kinase alpha)
- CPT1A (carnitine palmitoyltransferase 1A)
- RGS4 (regulator of G protein signaling 4)
- RNF139 (ring finger protein 139)
- SULF1 (sulfatase 1)
- PLCB4 (phospholipase C beta 4)
- PPP1R13B (protein phosphatase 1 regulatory subunit 13B)
- CDKN1A (cyclin dependent kinase inhibitor 1A)
- SPARC (secreted protein acidic and cysteine rich)
- FOCAD (focadhesin)
- CD164 (CD164 molecule)
- EGR1 (early growth response 1)
- NDRG1 (N-myc downstream regulated 1)
- ABAT (4-aminobutyrate aminotransferase)
- FABP4 (fatty acid binding protein 4)
- PAPSS2 (3'-phosphoadenosine 5'-phosphosulfate synthase 2)
- ALB (albumin)
- HSPA6 (heat shock protein family A (Hsp70) member 6)
- WDR7 (WD repeat domain 7)
- PEG3 (paternally expressed 3)
- GATM (glycine amidinotransferase)
- SCG5 (secretogranin V)
- SRPX (sushi repeat containing protein X-linked)
- SYNJ2BP (synaptojanin 2 binding protein)
- GNAS (GNAS complex locus)
- MTSS1 (MTSS I-BAR domain containing 1)
- EXOSC4 (exosome component 4)
- PDZD2 (PDZ domain containing 2)
- DNAJB1 (DnaJ heat shock protein family (Hsp40) member B1)
- FOS (Fos proto-oncogene, AP-1 transcription factor subunit)
- PER3 (period circadian regulator 3)
- CD9 (CD9 molecule)
- VAMP1 (vesicle associated membrane protein 1)
- FBLN5 (fibulin 5)
- SPAG4 (sperm associated antigen 4)
- NEBL (nebulette)
- KLHL9 (kelch like family member 9)
- PLSCR3 (phospholipid scramblase 3)
- ERBB2 (erb-b2 receptor tyrosine kinase 2)
- IL17RB (interleukin 17 receptor B)
- NEAT1 (nuclear paraspeckle assembly transcript 1)
- KLF10 (KLF transcription factor 10)
- CALM1 (calmodulin 1)
- ADD3 (adducin 3)

Down-regulated or lower (58):
- ADORA2B (adenosine A2b receptor)
- SPP1 (secreted phosphoprotein 1)
- SLC7A11 (solute carrier family 7 member 11)
- MMP7 (matrix metallopeptidase 7)
- ALCAM (activated leukocyte cell adhesion molecule)
- CA12 (carbonic anhydrase 12)
- NIBAN1 (niban apoptosis regulator 1)
- MET (MET proto-oncogene, receptor tyrosine kinase)
- SFN (stratifin)
- TPM4 (tropomyosin 4)
- SLC39A8 (solute carrier family 39 member 8)
- ZBTB20 (zinc finger and BTB domain containing 20)
- FAS (Fas cell surface death receptor)
- PKP2 (plakophilin 2)
- DEFB1 (defensin beta 1)
- CHN1 (chimerin 1)
- AKR1C3 (aldo-keto reductase family 1 member C3)
- SLC7A1 (solute carrier family 7 member 1)
- TM4SF1 (transmembrane 4 L six family member 1)
- SATB1 (SATB homeobox 1)
- CYP1B1 (cytochrome P450 family 1 subfamily B member 1)
- MLLT11 (MLLT11 transcription factor 7 cofactor)
- CD24 (CD24 molecule)
- ADRB2 (adrenoceptor beta 2)
- AKR1B1 (aldo-keto reductase family 1 member B)
- ZBTB18 (zinc finger and BTB domain containing 18)
- TLE1 (TLE family member 1, transcriptional corepressor)
- CHST15 (carbohydrate sulfotransferase 15)
- SLC1A4 (solute carrier family 1 member 4)
- REG1A (regenerating family member 1 alpha)
- CXCR4 (C-X-C motif chemokine receptor 4)
- CRISP3 (cysteine rich secretory protein 3)
- EPCAM (epithelial cell adhesion molecule)
- BMP4 (bone morphogenetic protein 4)
- LSM5 (LSM5 homolog, U6 small nuclear RNA and mRNA degradation associated)
- HSD11B1 (hydroxysteroid 11-beta dehydrogenase 1)
- ARL4C (ARF like GTPase 4C)
- COCH (cochlin)
- PTGDS (prostaglandin D2 synthase)
- RCN1 (reticulocalbin 1)
- GCLM (glutamate-cysteine ligase modifier subunit)
- RBMS1 (RNA binding motif single stranded interacting protein 1)
- PDHX (pyruvate dehydrogenase complex component X)
- PLAC8 (placenta associated 8)
- SPON1 (spondin 1)
- PSAT1 (phosphoserine aminotransferase 1)
- TACSTD2 (tumor associated calcium signal transducer 2)
- CTSG (cathepsin G)
- SLC35F2 (solute carrier family 35 member F2)
- ALDH1A2 (aldehyde dehydrogenase 1 family member A2)
- ACAT2 (acetyl-CoA acetyltransferase 2)
- NR3C1 (nuclear receptor subfamily 3 group C member 1)
- PDE4D (phosphodiesterase 4D)
- KRT19 (keratin 19)
- TSPAN8 (tetraspanin 8)
- CEACAM6 (CEA cell adhesion molecule 6)
- CXCL14 (C-X-C motif chemokine ligand 14)
- S100A10 (S100 calcium binding protein A10)
